Organism: Homo sapiens
Source: Enrichr library LINCS L1000 Chem Pert
Set type: genes differentially expressed after treatment with a drug or compound
Resource: https://clue.io/

Up-regulated or higher (110):
- ACOX1 (acyl-CoA oxidase 1)
- ADAMTS2 (ADAM metallopeptidase with thrombospondin type 1 motif 2)
- AGBL5 (AGBL carboxypeptidase 5)
- AKAP9 (A-kinase anchoring protein 9)
- AKR1C2 (aldo-keto reductase family 1 member C2)
- ALAS1 (5'-aminolevulinate synthase 1)
- ALDH9A1 (aldehyde dehydrogenase 9 family member A1)
- ALDOA (aldolase, fructose-bisphosphate A)
- ANGEL2 (angel homolog 2)
- ANKRA2 (ankyrin repeat family A member 2)
- APOE (apolipoprotein E)
- ARHGAP28 (Rho GTPase activating protein 28)
- ARL6IP4 (ARF like GTPase 6 interacting protein 4)
- ARPP19 (cAMP regulated phosphoprotein 19)
- ART3 (ADP-ribosyltransferase 3 (inactive))
- ATP6V0A2 (ATPase H+ transporting V0 subunit a2)
- ATXN2L (ataxin 2 like)
- BFSP2 (beaded filament structural protein 2)
- BMP3 (bone morphogenetic protein 3)
- C11orf71 (chromosome 11 open reading frame 71)
- C6orf47 (chromosome 6 open reading frame 47)
- C9orf40 (chromosome 9 open reading frame 40)
- CA12 (carbonic anhydrase 12)
- CA14 (carbonic anhydrase 14)
- CALM3 (calmodulin 3)
- CAPRIN1 (cell cycle associated protein 1)
- CCDC144A (coiled-coil domain containing 144A)
- CCNA1 (cyclin A1)
- CCNA2 (cyclin A2)
- CD8B (CD8 subunit beta)
- CDKN2A (cyclin dependent kinase inhibitor 2A)
- CEACAM3 (CEA cell adhesion molecule 3)
- CHRDL1 (chordin like 1)
- CLEC1B (C-type lectin domain family 1 member B)
- COL1A1 (collagen type I alpha 1 chain)
- COPS7B (COP9 signalosome subunit 7B)
- COPS8 (COP9 signalosome subunit 8)
- CPNE6 (copine 6)
- CRH (corticotropin releasing hormone)
- CRISP1 (cysteine rich secretory protein 1)
- CTBP1 (C-terminal binding protein 1)
- CYP2A7 (cytochrome P450 family 2 subfamily A member 7)
- DBH (dopamine beta-hydroxylase)
- DICER1 (dicer 1, ribonuclease III)
- DNAH3 (dynein axonemal heavy chain 3)
- DNAJB1 (DnaJ heat shock protein family (Hsp40) member B1)
- DNMT3L (DNA methyltransferase 3 like)
- DPT (dermatopontin)
- DRP2 (dystrophin related protein 2)
- DSG2 (desmoglein 2)
- DST (dystonin)
- EDA (ectodysplasin A)
- EIF2B3 (eukaryotic translation initiation factor 2B subunit gamma)
- ELK1 (ETS transcription factor ELK1)
- FAH (fumarylacetoacetate hydrolase)
- FAM182B (family with sequence similarity 182 member B)
- FBXO24 (F-box protein 24)
- FUT6 (fucosyltransferase 6)
- GADD45A (growth arrest and DNA damage inducible alpha)
- GHR (growth hormone receptor)
- GNB5 (G protein subunit beta 5)
- GNG5 (G protein subunit gamma 5)
- GOLGA1 (golgin A1)
- GORASP2 (golgi reassembly stacking protein 2)
- GTSE1 (G2 and S-phase expressed 1)
- GULP1 (GULP PTB domain containing engulfment adaptor 1)
- GYG2 (glycogenin 2)
- H2AX (H2A.X variant histone)
- HAB1
- HERC6 (HECT and RLD domain containing E3 ubiquitin protein ligase family member 6)
- HES1 (hes family bHLH transcription factor 1)
- HMBS (hydroxymethylbilane synthase)
- HSP90B1 (heat shock protein 90 beta family member 1)
- HSPH1 (heat shock protein family H (Hsp110) member 1)
- HUS1 (HUS1 checkpoint clamp component)
- IGHM (immunoglobulin heavy constant mu)
- IL2RB (interleukin 2 receptor subunit beta)
- ISOC1 (isochorismatase domain containing 1)
- ITGB3 (integrin subunit beta 3)
- ITIH3 (inter-alpha-trypsin inhibitor heavy chain 3)
- KCNQ1 (potassium voltage-gated channel subfamily Q member 1)
- KIAA0319L (KIAA0319 like)
- MAP3K4 (mitogen-activated protein kinase kinase kinase 4)
- MCOLN1 (mucolipin TRP cation channel 1)
- MELK (maternal embryonic leucine zipper kinase)
- NAXD (NAD(P)HX dehydratase)
- NR2F6 (nuclear receptor subfamily 2 group F member 6)
- NRF1 (nuclear respiratory factor 1)
- PGM1 (phosphoglucomutase 1)
- PLS1 (plastin 1)
- PMPCA (peptidase, mitochondrial processing subunit alpha)
- PNLIPRP2 (pancreatic lipase related protein 2 (gene/pseudogene))
- PRCP (prolylcarboxypeptidase)
- QPCTL (glutaminyl-peptide cyclotransferase like)
- RADX (RPA1 related single stranded DNA binding protein, X-linked)
- RARB (retinoic acid receptor beta)
- REX1BD (required for excision 1-B domain containing)
- RNH1 (ribonuclease/angiogenin inhibitor 1)
- SDHAF3 (succinate dehydrogenase complex assembly factor 3)
- SORBS1 (sorbin and SH3 domain containing 1)
- SPR (sepiapterin reductase)
- ST3GAL6 (ST3 beta-galactoside alpha-2,3-sialyltransferase 6)
- STX1A (syntaxin 1A)
- TAF7L (TATA-box binding protein associated factor 7 like)
- TEDC2 (tubulin epsilon and delta complex 2)
- VCAM1 (vascular cell adhesion molecule 1)
- VWA7 (von Willebrand factor A domain containing 7)
- XK (X-linked Kx blood group antigen, Kell and VPS13A binding protein)
- ZNF586 (zinc finger protein 586)
- ZNF862 (zinc finger protein 862)

Down-regulated or lower (118):
- AARSD1 (alanyl-tRNA synthetase domain containing 1)
- AASDHPPT (aminoadipate-semialdehyde dehydrogenase-phosphopantetheinyl transferase)
- ABCB6 (ATP binding cassette subfamily B member 6 (LAN blood group))
- ABCF2 (ATP binding cassette subfamily F member 2)
- ABHD2 (abhydrolase domain containing 2, acylglycerol lipase)
- AIMP2 (aminoacyl tRNA synthetase complex interacting multifunctional protein 2)
- AP1M2 (adaptor related protein complex 1 subunit mu 2)
- AP2S1 (adaptor related protein complex 2 subunit sigma 1)
- ARID4B (AT-rich interaction domain 4B)
- ASGR1 (asialoglycoprotein receptor 1)
- ASMT (acetylserotonin O-methyltransferase)
- ASMTL-AS1 (ASMTL antisense RNA 1)
- ATP5MG (ATP synthase membrane subunit g)
- ATP6V0C (ATPase H+ transporting V0 subunit c)
- ATP6V1C1 (ATPase H+ transporting V1 subunit C1)
- ATP9A (ATPase phospholipid transporting 9A)
- B3GALT1 (beta-1,3-galactosyltransferase 1)
- BAHCC1 (BAH domain and coiled-coil containing 1)
- BCKDK (branched chain keto acid dehydrogenase kinase)
- BCL10 (BCL10 immune signaling adaptor)
- BHLHE40 (basic helix-loop-helix family member e40)
- BIN1 (bridging integrator 1)
- BLK (BLK proto-oncogene, Src family tyrosine kinase)
- BMP7 (bone morphogenetic protein 7)
- BTG3 (BTG anti-proliferation factor 3)
- C6orf62 (chromosome 6 open reading frame 62)
- CALM1 (calmodulin 1)
- CASP3 (caspase 3)
- CCDC81 (coiled-coil domain containing 81)
- CCNH (cyclin H)
- CCNT2 (cyclin T2)
- CDK10 (cyclin dependent kinase 10)
- CDKN1C (cyclin dependent kinase inhibitor 1C)
- CEP135 (centrosomal protein 135)
- CGGBP1 (CGG triplet repeat binding protein 1)
- CISD1 (CDGSH iron sulfur domain 1)
- CLPP (caseinolytic mitochondrial matrix peptidase proteolytic subunit)
- CRY2 (cryptochrome circadian regulator 2)
- CTRB2 (chymotrypsinogen B2)
- CTRL (chymotrypsin like)
- CYB561D2 (cytochrome b561 family member D2)
- CYP2A7P1 (cytochrome P450 family 2 subfamily A member 7 pseudogene 1)
- CYTH1 (cytohesin 1)
- DCAF8 (DDB1 and CUL4 associated factor 8)
- DCLK2 (doublecortin like kinase 2)
- DDX3X (DEAD-box helicase 3 X-linked)
- DHX34 (DExH-box helicase 34)
- DMAC2L (distal membrane arm assembly component 2 like)
- DNAH17 (dynein axonemal heavy chain 17)
- DNAJC4 (DnaJ heat shock protein family (Hsp40) member C4)
- DNAJC6 (DnaJ heat shock protein family (Hsp40) member C6)
- DNASE2 (deoxyribonuclease 2, lysosomal)
- DPYSL3 (dihydropyrimidinase like 3)
- DR1 (down-regulator of transcription 1)
- DSP (desmoplakin)
- DTX3 (deltex E3 ubiquitin ligase 3)
- ECEL1 (endothelin converting enzyme like 1)
- EHD2 (EH domain containing 2)
- EIF4A1 (eukaryotic translation initiation factor 4A1)
- EIF4G1 (eukaryotic translation initiation factor 4 gamma 1)
- ELAC1 (elaC ribonuclease Z 1)
- ELK4 (ETS transcription factor ELK4)
- ERAP1 (endoplasmic reticulum aminopeptidase 1)
- ERG (ETS transcription factor ERG)
- FAM149B1 (family with sequence similarity 149 member B1)
- FDFT1 (farnesyl-diphosphate farnesyltransferase 1)
- FERMT2 (FERM domain containing kindlin 2)
- FGA (fibrinogen alpha chain)
- FHL2 (four and a half LIM domains 2)
- FOXI1 (forkhead box I1)
- GLRX (glutaredoxin)
- GNAT1 (G protein subunit alpha transducin 1)
- GOLPH3 (golgi phosphoprotein 3)
- GPAA1 (glycosylphosphatidylinositol anchor attachment 1)
- GPR137 (G protein-coupled receptor 137)
- GRIN1 (glutamate ionotropic receptor NMDA type subunit 1)
- H3C8 (H3 clustered histone 8)
- H4C4 (H4 clustered histone 4)
- HILPDA (hypoxia inducible lipid droplet associated)
- HIP1R (huntingtin interacting protein 1 related)
- IDUA (alpha-L-iduronidase)
- IL15 (interleukin 15)
- JMJD6 (jumonji domain containing 6, arginine demethylase and lysine hydroxylase)
- JPT2 (Jupiter microtubule associated homolog 2)
- KCNK5 (potassium two pore domain channel subfamily K member 5)
- KDELR2 (KDEL endoplasmic reticulum protein retention receptor 2)
- KNG1 (kininogen 1)
- LOC1720
- METRN (meteorin, glial cell differentiation regulator)
- MIF (macrophage migration inhibitory factor)
- MYO1F (myosin IF)
- NTRK2 (neurotrophic receptor tyrosine kinase 2)
- PAN2 (poly(A) specific ribonuclease subunit PAN2)
- PCM1 (pericentriolar material 1)
- PDE4DIP (phosphodiesterase 4D interacting protein)
- PHKB (phosphorylase kinase regulatory subunit beta)
- PRDX6 (peroxiredoxin 6)
- PUM2 (pumilio RNA binding family member 2)
- RAC2 (Rac family small GTPase 2)
- RBM48 (RNA binding motif protein 48)
- RNF34 (ring finger protein 34)
- RNMT (RNA guanine-7 methyltransferase)
- RPL18 (ribosomal protein L18)
- RRN3 (RNA polymerase I transcription factor RRN3)
- SGF29 (SAGA complex associated factor 29)
- SH3BP5 (SH3 domain binding protein 5)
- SHB (SH2 domain containing adaptor protein B)
- SMNDC1 (survival motor neuron domain containing 1)
- SPTAN1 (spectrin alpha, non-erythrocytic 1)
- STMN1 (stathmin 1)
- SYDE1 (synapse defective Rho GTPase activating protein 1)
- TIMM9 (translocase of inner mitochondrial membrane 9)
- TMEM258 (transmembrane protein 258)
- TP53BP1 (tumor protein p53 binding protein 1)
- TRMT5 (tRNA methyltransferase 5)
- TUBB6 (tubulin beta 6 class V)
- XBP1 (X-box binding protein 1)
- ZNF148 (zinc finger protein 148)

Gene list: CPC001 HCC515 6H-trichostatin a-10.0
